Gene set: CRCGN017_MCF10A.WT.HP_24H:M24
Species: Homo sapiens
Database: Harmonizome dataset Carcinogenome Chemical Perturbation Carcinogenicity Signatures
Description: (3s,16r,17s)-17-acetyl-3-hydroxy-10,13-dimethyl-2,3,4,7,8,9,10,11,12,13,14,15,16,17-tetradecahydro-1h-cyclopenta[a]phenanthrene-16-carbonitrile 11.48 um perturbation at 24 h in MCF10A.WT.HP (Carcinogenome)
Set type: small molecule perturbation
Association: gene-small molecule perturbation associations by differential expression of gene following small molecule perturbation
Measurement: gene expression by L1000 assay

Increased expression (33):
STAT3, BLTP2, CNPY3, PACSIN3, MNAT1, TIAM1, UGDH, MIS18A, PTX3, HAPSTR1, WDR18, FBXO11, ERAL1, TRAF4, APH1A, NTHL1, POLDIP2, MFAP2, DDX6, TIMM22, PRR7, FCHO1, FLOT2, SIX2, PLEKHJ1,
CDH11, SPAG5, TSSC4, METTL16, LOC102724594, CORO7-PAM16, RHOG, SIX1

Decreased expression (33):
- PCNA (proliferating cell nuclear antigen)
- NUP85 (nucleoporin 85)
- CD44 (CD44 molecule (IN blood group))
- ETFB (electron transfer flavoprotein subunit beta)
- NLRP4 (NLR family pyrin domain containing 4)
- TSPAN4 (tetraspanin 4)
- GDF15 (growth differentiation factor 15)
- NAT9 (N-acetyltransferase 9)
- IGFBP7 (insulin like growth factor binding protein 7)
- XPO7 (exportin 7)
- ATP6V1D (ATPase H+ transporting V1 subunit D)
- SETBP1 (SET binding protein 1)
- EZH2 (enhancer of zeste 2 polycomb repressive complex 2 subunit)
- MSN (moesin)
- KCTD2 (potassium channel tetramerization domain containing 2)
- MRPS7 (mitochondrial ribosomal protein S7)
- FOS (Fos proto-oncogene, AP-1 transcription factor subunit)
- ACE2 (angiotensin converting enzyme 2)
- MRPL58 (mitochondrial ribosomal protein L58)
- VTI1B (vesicle transport through interaction with t-SNAREs 1B)
- IDH3B (isocitrate dehydrogenase (NAD(+)) 3 non-catalytic subunit beta)
- CSRP1 (cysteine and glycine rich protein 1)
- COL4A1 (collagen type IV alpha 1 chain)
- MPC2 (mitochondrial pyruvate carrier 2)
- SUMO4 (small ubiquitin like modifier 4)
- EIF2B2 (eukaryotic translation initiation factor 2B subunit beta)
- SAP30BP (SAP30 binding protein)
- NSUN3 (NOP2/Sun RNA methyltransferase 3)
- TOMM70 (translocase of outer mitochondrial membrane 70)
- DIPK1A (divergent protein kinase domain 1A)
- PANK2 (pantothenate kinase 2)
- VIM (vimentin)
- ACOX1 (acyl-CoA oxidase 1)
